Gene set: Metyrapone
Species: Homo sapiens
Database: Enrichr library Proteomics Drug Atlas 2023
Set type: proteins whose abundance changes after treatment with a compound
Resource: https://www.nature.com/articles/s41587-022-01539-0

Up-regulated or higher (137):
PCBD2, BLOC1S5, UQCRB, RCHY1, CD2BP2, PDCD5, OSTF1, TCEAL8, PFKFB1, TMSB10, TPM2, HPCAL1, SKA3, TTC1, CALU, RCN1, BLOC1S3, MED8, RABEP1, RMDN2, ANP32A, IGFBP2, MCRIP1, PCBD1, PPP1R14B,
PPP1R2, TLE2, CACNA1E, MYCBP, PFKFB4, SAXO6, MCPH1, STMN1, BCL9, SGTB, LZIC, PPP1R2B, ANGPTL4, BAG4, PNPO, PFDN4, PSME1, NRBF2, EIF3C, EEF1B2, CKS1B, CENPH, RNF115, CRCP, MSRB2,
HSPE1, FKBP1A, CLNS1A, LYSMD2, NES, FKBPL, ATXN1L, TMOD1, ZNF503, NASP, EMC10, ALDOA, KDM3A, IGBP1, PDLIM1, TSSC4, CFAP36, CCDC97, STMN2, GTSF1, SOD1, RDH14, STAM, PTMS, EID2,
MED30, ANKEF1, IKBKG, RNF126, NOLC1, TMOD3, TACSTD2, CSTF2T, PAIP2, CNPY2, NDUFS6, TANK, RNASET2, CCDC57, SPPL2A, ATP2C2, AK2, OPTN, ZYX, CD58, KHSRP, RPS12, KLC3, TIMM8A, NDEL1,
RCN2, FAM114A1, LYSMD1, SRD5A3, ALDOC, TPM1, PEX14, RAMAC, WTAP, PITX2, CALHM2, NSFL1C, CDC14A, DYRK2, LSM3, TSR2, TIPIN, BCL10, DNAH6, GTF2A1, PTMA, ETAA1, UBXN7, ZNF428, MAP3K9,
GCSH, ENY2, FUBP1, BORCS6, TPM3, TPM4, SUMF2, BAG3, DECR2, JPT1, ZNF346, ZWINT

Down-regulated or lower (146):
ABITRAM, ADCY10, ADGRG6, AKT2, ALDH1L2, ALG11, ALG12, ANKRD10, ANKRD46, AP5B1, APLP1, ARF3, ARHGEF39, ATG4C, B2M, B3GALT6, B4GALNT1, BAK1, BRD10, CABLES1, CCAR2, CCDC102A, CCDC117, CCDC158, CCNDBP1,
CD151, CD55, CD81, CLIP4, COPS4, COQ9, CYB5A, DENND5A, DESI2, DMAC2L, DNAH2, DRC4, DUSP4, EIF3K, ENC1, ERG28, F2, FAM199X, FAT2, FAT3, FBF1, FBXL2, FJX1, FSIP2, GCH1,
GIN1, GPR108, GPR161, HBA1, HEMK2, HINFP, HNRNPK, IER3IP1, IFITM3, INVS, KIAA0825, KMT2C, KSR2, LAMP1, LAMTOR1, LAMTOR2, LARP6, LMF2, LMX1B, LRR1, LRRC7, LRRFIP1, LSM10, LYPLA1, MFAP3L,
MON1A, MORC4, MT1E, MYH13, MYH4, MYH7B, MYO7B, NDFIP2, NFE2L3, NUDT16, OSTM1, PCSK5, PIM1, PNPLA2, POLR2K, PSMC1, PSMD13, PSMG3, PSMG4, PTPDC1, QTGAL, RAD9A, RALGAPA1, RAP1B, RASA2,
RBX1, RCBTB1, RELT, REPS2, RETREG1, RIN3, RNF139, SAMTOR, SEC61A2, SHANK3, SLC11A2, SLC7A6, SNCA, SNX7, SOCS2, SON, SORT1, SPAG17, SPTB, STYK1, SYPL1, TBC1D13, TBC1D31, TIPE1, TM2D3,
TMEM106B, TMEM64, TMEM87B, TPK1, TRAPPC2, TRAPPC3, TRIB3, TTN, TUBAL3, VWA5A, WDR59, WLS, XBP1, YPEL5, ZFP30, ZMYND19, ZNF114, ZNF275, ZNF675, ZNF8, ZSCAN26
